Cisplatin-1.17 mg/kg in Saline-Rat-Bone marrow-1d
Rattus norvegicus, Enrichr library DrugMatrix

Set type: genes differentially expressed in rat or human cells and tissues after a compound
Resource: https://ntp.niehs.nih.gov/drugmatrix/

Up-regulated or higher (340):
Adora3, Adss2, Akr1a1, Alas2, Alox15, Amfr, Anapc5, Ankrd13c, Anxa1, Ap1s2, Apoa1, Arf4, Arhgap27, Arhgdib, Arrb2, Asic3, Atp1b3, Atp5pb, Atp6ap2, Atp6v0b, Atp6v1a, Babam2, Bach1, Banf1, Bcap31,
Bcas2, Bnip3l, Bpgm, Bri3, Btf3, Btg2, Bzw1, Bzw2, C1qa, C1qb, C1qbp, C1qc, Ca2, Capn15, Casp2, Cavin2, Cbln2, Ccl6, Ccna2, Ccng1, Ccni, Ccz1, Cd1d1, Cd36, Cd53,
Cd63, Cd74, Cdc42ep3, Cdca4, Cdkn2c, Cdr2, Ceacam1, Cebpd, Cenpt, Cept1, Cfl1, Chst12, Ciao2b, Cisd1, Clns1a, Clpx, Cndp1, Cnot7, Cotl1, Cox14, Cpne3, Cr1l, Creb1, Cxcl12, Dapk1,
Ddx27, Ddx6, Dennd5a, Dhrs1, Dhrs11, Diaph1, Dnajc8, Dnase1l3, Dock8, Dohh, Dstn, Dusp11, Dusp7, Dync1i2, Eef1e1, Ei24, Emb, Ep300, Ermp1, Evi2a, Exoc3l4, F5, Faap24, Fam117a, Fam174a,
Fam193b, Fam76a, Farsb, Fbxo9, Fcgrt, Fcna, Fcnb, Fech, Fermt3, Fgl2, Fhl1, Flna, Fth1, G6pd, Gabarap, Gatad1, Gbe1, Ggh, Ghdc, Gins1, Glod5, Glul, Gpnmb, Gpsm3, Gripap1,
Gsta2, Gstp1, Haus4, Hemgn, HIAT1, Hmga2, Hmgb2, Hmox1, Hnrnpa1, Hopx, Hp, Hrg, Hsbp1, Ibsp, Icam1, Icam2, Igfbp5, Incenp, Inhbe, Inpp5b, Irf9, Itgb2, Itm2c, Ivns1abp, Jchain,
Katnbl1, Kcna2, Pnp, Kmt2c, Kmt5a, Lage3, Laptm4b, Lcn2, Lgals3bp, Lgalsl, LOC120102456, LOC685548, Lrba, Lrg1, Lsp1, Ltap1, Lypla2, Lyz2, Maf, Mag, Marcks, Mdh2, Med1, Mgat3, Mknk1,
Mmp2, Mrps5, Mrps7, Msl1, Mta2, Mtmr2, Myadm, Nap1l4, Ncln, Ndufb11, Nedd4, Nfe2, Nfe2l2, Nlgn2, Nme1, Nme2, Npc2, Nptxr, Npy, Npy4r, Nxt1, Orai1, Orc6, Pabir1, Pacc1,
Papola, Papss1, Pdcd6ip, Pdlim1, Pecr, Peds1, Pfdn5, Pgk1, Pglyrp1, Phb2, Pilrb2l2, Pip5k1b, Pklr, Plac8, Pld2, Pole4, Pon2, Popdc2, Ppp1cb, Ppp1r9b, Ppp2r1b, Ppp4r3a, Prc1, Prdx2, Prex1,
Prf1, Prkd2, Prpf39, Prph, Prr13, Psenen, Psma6, Ptpa, Ptpn11, Pttg1ip, Rab11b, Rab5if, Rab6a, Rab8b, Rac1, Racgap1, Rack1, Ranbp9, Rassf5, Rbm18, Rbm3, Rbm39, Rbpms2, RGD1561181, Rheb,
Rhog, Rnf10, Rnf130, Rps17, Rps19, Rps20, Rps8, Rrm1, RT1-Da, S100a9, Scamp2, Scn4a, Sdcbp, Sdhb, Sdhd, Sec11a, Secisbp2l, Selenof, Septin5, Sh2d3c, Sh3bgrl3, Shisa5, Skap2, Slc40a1, Snrnp40,
Snw1, Snx3, Snx5, Son, Spc24, Spcs3, Srgn, Ssr2, Ssx2ip, Stap1, Stk10, Stk38, Stmp1, Stradb, Stt3b, Stx7, Sub1, Tacr1, Tada1, Tagln2, Taldo1, Tarbp2, Tent2, Tgfbr1, Tgoln2,
Thada, Timm23, Tln1, Tmed10, Tmed7, Tmem14c, Tmem183a, Tmem86a, Tnc, Tnfsf13, Tomm22, Tpm4, Tprg1l, Tpt1, Trappc2, Tspan3, Ttn, Ttyh3, Txn1, Tyrobp, Ube2f, Ube2z, Ubl3, Urod, Usp14,
Usp33, Vdac3, Vmp1, Vps25, Vps72, Vwf, Wdr1, Wdr13, Xab2, Ybx3, Ypel4, Zfand2b, Zfand6, Zfc3h1, Zfhx4

Down-regulated or lower (260):
Lamtor4 Cox7b Wbp2 Kel Tpd52l2 Ddx1 Ewsr1 Resf1 Trak2 Usp32 Chd3 Tardbp Ccne1 Tmpo Mrpl28 Cops4 Ran Nprl3 Anapc11 Arf5 Ndufa3 Coro1b Dnmt1 Psmd2 Sdf2l1
Ubqln1 Fbl Bola1 Prkd3 Lsm8 Cops6 Kcnn4 Ncaph2 Prpf4b Pcna Dnajc3 Anp32e Cln6 Fbxw11 Vim Hprt1 Tuba1b Gda Mybl2 Sae1 Vdac2 Mrpl32 Unc93b1 Arl4a Oas1k
Rps11 Srsf11 Rpl10a Eif2s1 Dpp4 Scoc Baz1a Ddx39a Akap17a Cdkn3 Rps15 Mif Ap2m1 Zfp36l2 Cmtm7 Npm1 Hnrnpm Cnot9 Ppie Hmgn1 LOC682398 Kifc1 Fam111a Srd5a3 Zfp260
Xpo7 Dut Ybx1 Acyp1 Arl5c Syk Zfp469 Ubl4a Ezr Psme4 Dek Puf60 Nsa2 Usf2 Abtb1 Polr2i Trir Mcm4 Zfp36l1 Mmp14 Nup153 Rfc3 Blk Dynll1 Fam89b
Ncapd2 Mvd Bloc1s2 Osgep Prr14 Ifit1 Fancd2 Adra1b Tk1 Brpf1 Il16 Atp5f1c Zfp410 Bag6 Slc7a9 Cic Rasa3 Gars1 Ptp4a3 Cox7a2l Rpl39 Gjd2 Nap1l1 Erp29 Cnp
Mgat1 Samm50 Ywhag Tollip Psmc4 Pmvk Atp5f1a Furin Hmgb1 Xpo1 Rexo2 Isca1 Hk1 Dennd4b Pgap6 Lig1 Ctbp1 Cox17 Rpsa Lyl1 Eif5 LOC366772 Ctnnbl1 Exosc7 Sod1
Prg2 Msrb1 Adgre5 Brd7 Psma4 Ywhah Rpl6 Srsf5 Dnajc9 Tlnrd1 Stat2 Anp32a Tmcc2 Odc1 Psmc2 RBMXRT Fam120a Eif3a Psmb10 Mki67 Rps3a Acta2 Bap1 Ciao2a Baz1b
Cdca8 Rab27a Kntc1 Kat2b Ngdn Mgmt Arpc1a Tbca Lrwd1 Trim28 Sf3b2 Nup210 Alad Cdv3l1 Atp5f1d Ndufa5 Prdx1 Atp5mc1 Calm3 Ppp2ca Lamtor2 Mvk Psmb4 Snrnp200 Sfpq
Creg1 Atg101 Snrpb Zdhhc16 Nsun2 Eef2 Rps6 Abcb6 Atp5mc3 Gnb1 Fbxl5 Atp6v1c1 Etf1 Psmd13 Nop53 Rbm10 Cdh1 Ifrd2 Ccdc47 Tubb5 Tcof1 Cyb561a3 Clk3 Rbm8a Tacc3
Rpl12 Mrpl16 Rpia Rnpep Khk Rpl23 Rps5 Stmn1 Mgst1 Sike1 H2az2 Psmb3 Ube2b Emc6 Sparc Ndufb8 Ythdf1 Lsm14a Pole Tcp1 Tubb4b Rsad2 S100a4 Hipk1 Rpl32
Eif5b-ps1 Asns Limd2 Lig4 Bola3 Mpp1 Lyar Septin2 Hspa8 Serbp1
